# Human CD4+Tlyphocytes 29 years vs 61 years GSE62373 aging:174

Organism: Homo sapiens
Source: Enrichr library Aging Perturbations from GEO
Set type: genes differentially expressed between older and younger samples
Resource: http://www.ncbi.nlm.nih.gov/geo/

Up-regulated or higher (237):
ACCS, ADGRG1, ADRB2, AMDHD2, ARL4C, AVPI1, B2M, BCL6B, BHLHE40, BTG2, BTG3, C1orf21, CALHM1, CAMK2N1, CCL20, CCL3, CCL3L1, CCL3L3, CCL5, CCNH, CD48, CD69, CD8A, CD99, CDKN1A,
CHPT1, CIRSR, CLDND2, CLK1, CRIP2, CSRNP1, CST7, CTSW, CXCL2, CXCR3, CXCR4, DDIT3, DDIT4, DDX3Y, DHRS3, DNAI2, DUSP1, DUSP2, DUSP5, DUSP8, DYNLRB2, EGR1, EGR2, EGR3, EIF1AY,
EIF1B, ELL2, ERRFI1, ETV3, EXOSC9, FASN, FCRL6, FGFBP2, FGFBP3, FOS, FOSB, FOSL2, FTH1P3, GABARAPL1, GADD45B, GBP5, GK2, GNLY, GTF2B, GZMA, GZMH, H1-10, H1-2, H2AC18, H2AJ,
H3-5, HECA, HLA-C, HLA-DRB1, HLA-E, HLA-G, HMGN2, HNRNPA1P10, HNRNPA1P33, HOPX, HOXA6, HOXB2, HOXC11, HSPA1B, ICOS, ID1, IDI1, IDS, IER5, IFI44, IFI44L, IFNG, IGFBP3, IL1B, IL2RB,
INSIG1, IRS2, JMY, JOSD1, JUN, JUNB, JUND, KDM5D, KLF6, KLHDC2, KRT17, LITAF, LMNA, LOC101928370, LOC613037, LRRC8C, LY6E, LYPD3, MAP3K10, MAPRE1, MED21, MGC72080, MIAT, MMP9, MYLIP,
NFKBIA, NFS1, NKG7, NR4A2, NSG2, NSMCE3, OSER1, PDE4D, PEBP1, PER1, PFKFB3, PHF1, PHLDA1, PIK3IP1, PLK3, PMAIP1, PPFIBP2, PPIB, PPP1R15A, PRF1, PROK2, PRSS23, PTGER4, QTRT1, RACK1,
RANBP9, RBM3, RBM33, RBM38, RGCC, RGMA, RGS1, RGS16, RHBDD2, RHOB, RN7SL1, RNF103, RNF126, RNF166, RPF1, RPL13A, RPL13AP6, RPL14, RPL18, RPL30, RPL31, RPL35, RPL4, RPL5, RPL7,
RPL7A, RPLP1, RPLP2, RPS11, RPS14, RPS19, RPS2, RPS20, RPS3A, RPS4Y1, RPS4Y2, RPS6, RRP8, S1PR5, SBDS, SBDSP1, SC5D, SERTAD1, SESN3, SFMBT1, SIK1, SLC10A3, SLC25A28, SLC2A14, SLC39A8,
SLC7A5, SMAD7, SNHG15, SNN, SNORA70, SNORD14D, SNORD36A, SOCS1, SOCS3, SOX13, SP6, SPATA2L, STAT4, SUN2, TAMALIN, TENT4B, TERF2IP, TEX30, TNF, TNFAIP3, TOB1, TP53INP2, TSPYL2, TTC16, TTTY15,
TUBA4A, TUBB2A, USP3, USP9Y, VTI1B, YEATS4, ZFAND2A, ZFP36, ZFP36L2, ZKSCAN2, ZNF683, ZNF791

Down-regulated or lower (363):
CHST13, FZD6, SMG8, SNX27, CAPZA2, HSD17B4, LYN, PRAG1, NCKAP1L, LTBR, CR2, PCMT1, TOX2, WASHC2A, MRPL14, COPB2, CISD1, ZNF721, OSBPL11, CPVL, NUP42, GASK1B, CEP135, NIPAL3, ASGR1,
PIP5K1C, MITD1, GNL3L, DEFA1, MCPH1, CUL5, INTS8, SAC3D1, OSCAR, LDLRAP1, GIMAP5, GPR18, UBASH3B, PLBD1, NUAK2, ANPEP, AHSA1, DNAJC24, CD93, SIRPA, NUSAP1, MCM4, SPDL1, GPR160, ALDH1A1,
CSF1R, THEMIS, GLS, CA5B, ZW10, ALKBH8, MRPL51, EMC1, FES, SAMHD1, TMEM60, ZNF641, S100A12, AARS1, UBLCP1, ALDH2, TNFRSF21, TMX1, ARHGEF2, TMEM154, MFSD1, IL13RA1, CLEC12A, MRPS28, ATP6V1D,
CD300C, CAMSAP2, ZFP37, CLPTM1L, APPBP2, PGM2, CD14, ZSWIM6, ALDH5A1, NOC3L, KCTD12, CLEC4A, ESYT1, S100A8, F13A1, GMIP, XYLT1, CD163, SESTD1, CHRNB1, GON7, ERGIC2, IGSF6, TBCK, MRPL52,
STYXL1, NKRF, CDK13, LIN54, TST, METTL13, METTL25, RPL28, ZNF143, LILRA2, GIMAP8, M6PR, PIP4P2, DBNDD1, FLNB, TPGS2, CRISPLD2, PAPOLA, MTMR9, SLC27A1, IRF8, PRDX3, DDX17, SIRAL2, TBC1D9,
MSRB1, TRMT13, LACTB2, NDUFA3, SCARNA9, HHEX, TRMT10B, MTHFD1, SEC24A, SIGLEC10, HLA-DMB, GSTM1, IL18R1, CYBB, STAT5A, TXNDC17, ZNF181, MT1F, SHTN1, MRTFA, CD47, KBTBD11, CLEC16A, C5AR1, IFNAR1,
GLRX, LMO2, MCEMP1, SAMD9, SLC35E3, GMCL1, SLC35A5, MRPL36, TRAPPC12, DCAF12, TGFBRAP1, GCSAM, KIFC1, FCER1G, TYMS, CD151, UCHL3, CHST15, PLXDC2, TAOK1, ANKDD1A, FIG4, CENPK, CRYZ, ABCA1,
SLFN5, SLC35A1, TAF4, LRRFIP1, PYGL, PNPO, ARAP3, VCAN, TMT1A, SEC62, H4C2, DEFA3, SLMAP, RNF144B, HSDL2, TIPE1, PITRM1, ZFX, ARPC5, TMEM106B, ZNF679, OSTM1, MRPL18, ACTN1, PHGDH,
RIMOC1, HCK, MS4A7, PRUNE1, ZNF480, RNU11, CXXC5, GTF2IP1, RTKN2, JCHAIN, SYK, LY96, IDH3A, SEC23IP, ZNF514, PAPSS1, CCDC146, RAB10, H2AC6, PLCG2, TNFRSF10A, MUS81, TNS3, ATG5, PRAM1,
SLC7A6OS, TRIM52, NMT2, MNDA, NFE2, HIBCH, FBLN5, MCMBP, IL17RA, CDC45, DEFA1B, NT5C2, GCA, CDC23, ST6GALNAC1, SLF2, PCSK5, OXR1, MPEG1, CTSZ, ATG7, EMILIN2, ACADM, PYCARD, PUS7,
TLR8, GNG8, WDR11, PAQR8, USP47, GVINP1, SNORD13, DPYD, BEX3, MS4A6A, MYL12A, LOC101928150, SP100, TCFL5, SCIMP, BTK, CHURC1, CX3CR1, LXN, RALBP1, CCP110, CD300A, TNFSF10, ACAP2, ATP6V0A1,
JAML, ALCAM, TEX2, SH3YL1, DCAF7, TUBGCP4, PIK3R2, RBP7, GPA33, CCNB2, WDSUB1, PARP1, MUM1, EAF2, SEPHS2, CCDC137, XRN2, UGDH, CD248, PPP1R2C, CPSF2, CCZ1B, MGST2, STK3, MTARC1,
ZNF467, KYNU, PHACTR2, CDC50A, E2F2, KIDINS220, MRPS31, TXLNA, DNAAF10, FOLR3, PTPN12, SLC46A3, GAPT, TYROBP, ST13, VPS35, FGL2, DPYSL2, VAV1, CNN3, TGFBI, CD33, YBX3, CD300LF, SLC25A46,
EDAR, LRRC8D, MARCKS, RPP40, LRRN3, GOLPH3L, ARMCX2, STXBP3, SLC25A20, VAV3, PECAM1, XIST, DCP2, AIF1, PFKFB4, LRRC25, NUP214, NDUFB3, ZC2HC1A, DOCK8, IRAK3, ACKR3, NCAPD2, MYH10, MIS18BP1,
CIAPIN1, GIMAP4, MTMR11, UTP14C, TMEM254, SWAP70, SERPINE2, SMCO4, RPS21, CELA1, RXRA, PYCR2, S100A9

Study: GSE62373
